Set: hesperidin-6714
Species: Homo sapiens
Database: Harmonizome dataset CMAP Signatures of Differentially Expressed Genes for Small Molecules
Set type: small molecule perturbation
Association: gene-small molecule associations by differential expression of gene following small molecule perturbation
Measurement: gene expression by microarray

Increased expression (96):
- ABCB4 (ATP binding cassette subfamily B member 4)
- ABCC6 (ATP binding cassette subfamily C member 6)
- ACO2 (aconitase 2)
- ACSBG2 (acyl-CoA synthetase bubblegum family member 2)
- ACTN2 (actinin alpha 2)
- ALOX5 (arachidonate 5-lipoxygenase)
- ANGPTL2 (angiopoietin like 2)
- ATP8A1 (ATPase phospholipid transporting 8A1)
- BAIAP3 (BAI1 associated protein 3)
- BTF3P11 (basic transcription factor 3 pseudogene 11)
- CACNG5 (calcium voltage-gated channel auxiliary subunit gamma 5)
- CARTPT (CART prepropeptide)
- CASP1 (caspase 1)
- CASP10 (caspase 10)
- CCN5 (cellular communication network factor 5)
- CD6 (CD6 molecule)
- CDKL1 (cyclin dependent kinase like 1)
- CHRNA3 (cholinergic receptor nicotinic alpha 3 subunit)
- CLEC7A (C-type lectin domain containing 7A)
- CLIC5 (CLIC family member 5)
- COL4A3 (collagen type IV alpha 3 chain)
- CPN2 (carboxypeptidase N subunit 2)
- CRTAC1 (cartilage acidic protein 1)
- CSF1 (colony stimulating factor 1)
- CST1 (cystatin SN)
- CTNND2 (catenin delta 2)
- CYP2C9 (cytochrome P450 family 2 subfamily C member 9)
- DCLK2 (doublecortin like kinase 2)
- DGCR5 (DiGeorge syndrome critical region gene 5)
- DLC1 (DLC1 Rho GTPase activating protein)
- DRD2 (dopamine receptor D2)
- ERG (ETS transcription factor ERG)
- FGF18 (fibroblast growth factor 18)
- FLT3LG (fms related receptor tyrosine kinase 3 ligand)
- FOXF1 (forkhead box F1)
- GALR2 (galanin receptor 2)
- GRIN1 (glutamate ionotropic receptor NMDA type subunit 1)
- GSTCD (glutathione S-transferase C-terminal domain containing)
- GTF2A1 (general transcription factor IIA subunit 1)
- HAAO (3-hydroxyanthranilate 3,4-dioxygenase)
- HRG (histidine rich glycoprotein)
- IFNA6 (interferon alpha 6)
- IRAG2 (inositol 1,4,5-triphosphate receptor associated 2)
- ITGA7 (integrin subunit alpha 7)
- ITGB6 (integrin subunit beta 6)
- KCNC1 (potassium voltage-gated channel subfamily C member 1)
- KERA (keratocan)
- KIR2DL3 (killer cell immunoglobulin like receptor, two Ig domains and long cytoplasmic tail 3)
- KLHDC8A (kelch domain containing 8A)
- KRT19P2 (keratin 19 pseudogene 2)
- LDLRAD4 (low density lipoprotein receptor class A domain containing 4)
- LINC00216 (long independently transcribed non-coding RNA 216)
- MED25 (mediator complex subunit 25)
- MEG3 (maternally expressed 3)
- MMP10 (matrix metallopeptidase 10)
- MMP3 (matrix metallopeptidase 3)
- MPO (myeloperoxidase)
- MRE11 (MRE11 double strand break repair nuclease)
- N4BP2L1 (NEDD4 binding protein 2 like 1)
- OASL (2'-5'-oligoadenylate synthetase like)
- PAX2 (paired box 2)
- PAX8 (paired box 8)
- PCDHB3 (protocadherin beta 3)
- PHF7 (PHD finger protein 7)
- PNMA8A (PNMA family member 8A)
- PPP1R2C (PPP1R2 family member C)
- PRAMEF11 (PRAME family member 11)
- PRM2 (protamine 2)
- RASAL2 (RAS protein activator like 2)
- RBBP9 (RB binding protein 9, serine hydrolase)
- RCE1 (Ras converting CAAX endopeptidase 1)
- REEP1 (receptor accessory protein 1)
- RPS3A (ribosomal protein S3A)
- RUNX1 (RUNX family transcription factor 1)
- S1PR1 (sphingosine-1-phosphate receptor 1)
- SIT1 (signaling threshold regulating transmembrane adaptor 1)
- SLC7A8 (solute carrier family 7 member 8)
- SLCO5A1 (solute carrier organic anion transporter family member 5A1)
- SMAD1 (SMAD family member 1)
- SOD2 (superoxide dismutase 2)
- SPRR2B (small proline rich protein 2B)
- SRRT (serrate, RNA effector molecule)
- SYT12 (synaptotagmin 12)
- TAAR5 (trace amine associated receptor 5)
- TACR1 (tachykinin receptor 1)
- TAS2R13 (taste 2 receptor member 13)
- TLR4 (toll like receptor 4)
- TNFRSF8 (TNF receptor superfamily member 8)
- TNK2 (tyrosine kinase non receptor 2)
- TOX (thymocyte selection associated high mobility group box)
- TRIM3 (tripartite motif containing 3)
- UBE2D1 (ubiquitin conjugating enzyme E2 D1)
- VPS13A (vacuolar protein sorting 13 homolog A)
- ZNF117 (zinc finger protein 117)
- ZNF268 (zinc finger protein 268)
- ZNF556 (zinc finger protein 556)

Decreased expression (99):
- DTX4 (deltex E3 ubiquitin ligase 4)
- NUS1P3 (NUS1 pseudogene 3)
- PDZK1 (PDZ domain containing 1)
- FKBP5 (FKBP prolyl isomerase 5)
- CWF19L1 (CWF19 like cell cycle control factor 1)
- OLFML3 (olfactomedin like 3)
- ACAD8 (acyl-CoA dehydrogenase family member 8)
- DCP1A (decapping mRNA 1A)
- MCOLN1 (mucolipin TRP cation channel 1)
- KRT4 (keratin 4)
- EDEM2 (ER degradation enhancing alpha-mannosidase like protein 2)
- BEX4 (brain expressed X-linked 4)
- TSPAN1 (tetraspanin 1)
- PWAR5 (Prader Willi/Angelman region RNA 5)
- H2BC12L (H2B clustered histone 12 like)
- RNF25 (ring finger protein 25)
- S100A3 (S100 calcium binding protein A3)
- FBXL7 (F-box and leucine rich repeat protein 7)
- SH2D4A (SH2 domain containing 4A)
- SENP2 (SUMO specific peptidase 2)
- GTF2I (general transcription factor IIi)
- GDAP1 (ganglioside induced differentiation associated protein 1)
- CD9 (CD9 molecule)
- TBL1XR1 (TBL1X/Y related 1)
- WDR62 (WD repeat domain 62)
- NDRG4 (NDRG family member 4)
- KRT8P12 (keratin 8 pseudogene 12)
- STK16 (serine/threonine kinase 16)
- CEP85 (centrosomal protein 85)
- PSMC3 (proteasome 26S subunit, ATPase 3)
- MTNAP1 (mitochondrial nucleoid associated protein 1)
- CCNJ (cyclin J)
- WDR18 (WD repeat domain 18)
- UQCR10 (ubiquinol-cytochrome c reductase, complex III subunit X)
- APOBEC3C (apolipoprotein B mRNA editing enzyme catalytic subunit 3C)
- CBX8 (chromobox 8)
- RSL24D1 (ribosomal L24 domain containing 1)
- ID1 (inhibitor of DNA binding 1)
- THRAP3 (thyroid hormone receptor associated protein 3)
- CDC37L1 (cell division cycle 37 like 1, HSP90 cochaperone)
- ASH1L (ASH1 like histone lysine methyltransferase)
- SH3TC2 (SH3 domain and tetratricopeptide repeats 2)
- DUSP8 (dual specificity phosphatase 8)
- CLDN4 (claudin 4)
- STAC (SH3 and cysteine rich domain)
- BGLAP (bone gamma-carboxyglutamate protein)
- SESN1 (sestrin 1)
- CYP2R1 (cytochrome P450 family 2 subfamily R member 1)
- EIF2S3 (eukaryotic translation initiation factor 2 subunit gamma)
- CORO1A (coronin 1A)
- P2RX4 (purinergic receptor P2X 4)
- RAB25 (RAB25, member RAS oncogene family)
- MFSD6 (major facilitator superfamily domain containing 6)
- HSPA1L (heat shock protein family A (Hsp70) member 1 like)
- ATG16L1 (autophagy related 16 like 1)
- ZNF711 (ZFX family zinc finger ZNF711)
- IFNAR1 (interferon alpha and beta receptor subunit 1)
- ADAT1 (adenosine deaminase tRNA specific 1)
- MBTPS2 (membrane bound transcription factor peptidase, site 2)
- ABCA7 (ATP binding cassette subfamily A member 7)
- TRIM25 (tripartite motif containing 25)
- ALDH18A1 (aldehyde dehydrogenase 18 family member A1)
- TPCN1 (two pore segment channel 1)
- FAAP100 (FA core complex associated protein 100)
- MOSPD3 (motile sperm domain containing 3)
- EAF2 (ELL associated factor 2)
- PLEKHO1 (pleckstrin homology domain containing O1)
- PDE8B (phosphodiesterase 8B)
- CABYR (calcium binding tyrosine phosphorylation regulated)
- CHMP1B (charged multivesicular body protein 1B)
- EXOC5 (exocyst complex component 5)
- STRN (striatin)
- MANBA (mannosidase beta)
- KRT75 (keratin 75)
- LSM7 (LSM7 homolog, U6 small nuclear RNA and mRNA degradation associated)
- SCAMP5 (secretory carrier membrane protein 5)
- ZNF16 (zinc finger protein 16)
- IMP3 (IMP U3 small nucleolar ribonucleoprotein 3)
- IKZF5 (IKAROS family zinc finger 5)
- HDAC5 (histone deacetylase 5)
- HP1BP3 (heterochromatin protein 1 binding protein 3)
- SELENOT (selenoprotein T)
- GCNT2 (glucosaminyl (N-acetyl) transferase 2 (I blood group))
- PAIP2B (poly(A) binding protein interacting protein 2B)
- ADAM15 (ADAM metallopeptidase domain 15)
- FCGRT (Fc gamma receptor and transporter)
- FNTB (farnesyltransferase, CAAX box, subunit beta)
- GLT8D2 (glycosyltransferase 8 domain containing 2)
- HELZ (helicase with zinc finger)
- H2AC17 (H2A clustered histone 17)
- ATAD5 (ATPase family AAA domain containing 5)
- CHM (CHM Rab escort protein)
- CDH7 (cadherin 7)
- C1orf54 (chromosome 1 open reading frame 54)
- CLCN6 (Cl-/H+ antiporter 6)
- NUPR1 (nuclear protein 1, transcriptional regulator)
- MAGEH1 (MAGE family member H1)
- MITF (melanocyte inducing transcription factor)
- LOC100127972
